Vitamin K4_Panc 03.27
Homo sapiens, Harmonizome dataset Tahoe Therapeutics Tahoe 100M Perturbation Atlas

Vitamin K4 perturbation in Panc 03.27 cell line (Tahoe Therapeutics)

Set type: drug perturbation
Association: gene-drug perturbation associations by differential expression of gene following drug perturbation
Measurement: gene expression by RNA-seq

Increased expression (100):
- LMO7 (LIM domain 7)
- TMSB4X (thymosin beta 4 X-linked)
- MAML2 (mastermind like transcriptional coactivator 2)
- FN1 (fibronectin 1)
- ASPH (aspartate beta-hydroxylase)
- ACTG1 (actin gamma 1)
- LAMB3 (laminin subunit beta 3)
- PARP14 (poly(ADP-ribose) polymerase family member 14)
- SVIL (supervillin)
- MACF1 (microtubule actin crosslinking factor 1)
- TPM4 (tropomyosin 4)
- RNF213 (ring finger protein 213)
- IGFBP3 (insulin like growth factor binding protein 3)
- INPP4B (inositol polyphosphate-4-phosphatase type II B)
- AGAP1 (ArfGAP with GTPase domain, ankyrin repeat and PH domain 1)
- CD44 (CD44 molecule (IN blood group))
- TPT1 (tumor protein, translationally-controlled 1)
- EMP1 (epithelial membrane protein 1)
- TRIO (trio Rho guanine nucleotide exchange factor)
- SAMD4A (sterile alpha motif domain containing 4A)
- SYT14 (synaptotagmin 14)
- LAMC2 (laminin subunit gamma 2)
- SMAD3 (SMAD family member 3)
- GBE1 (1,4-alpha-glucan branching enzyme 1)
- ITGA2 (integrin subunit alpha 2)
- ZSWIM6 (zinc finger SWIM-type containing 6)
- DSG2 (desmoglein 2)
- FUT8 (fucosyltransferase 8)
- LAMA4 (laminin subunit alpha 4)
- RAD51B (RAD51 paralog B)
- AHNAK (AHNAK nucleoprotein)
- GOLGB1 (golgin B1)
- RUNX1 (RUNX family transcription factor 1)
- SLCO3A1 (solute carrier organic anion transporter family member 3A1)
- HLA-B (major histocompatibility complex, class I, B)
- VEGFA (vascular endothelial growth factor A)
- RPS3 (ribosomal protein S3)
- IGF2BP2 (insulin like growth factor 2 mRNA binding protein 2)
- ZBTB20 (zinc finger and BTB domain containing 20)
- RPL23 (ribosomal protein L23)
- DST (dystonin)
- DSPP (dentin sialophosphoprotein)
- MAP4K4 (mitogen-activated protein kinase kinase kinase kinase 4)
- CALM2 (calmodulin 2)
- SQSTM1 (sequestosome 1)
- EGFR (epidermal growth factor receptor)
- HSP90AB1 (heat shock protein 90 alpha family class B member 1)
- EHBP1 (EH domain binding protein 1)
- SULF2 (sulfatase 2)
- RPS8 (ribosomal protein S8)
- MX1 (MX dynamin like GTPase 1)
- HDAC9 (histone deacetylase 9)
- HSP90AA1 (heat shock protein 90 alpha family class A member 1)
- FAM107B (family with sequence similarity 107 member B)
- JARID2 (jumonji and AT-rich interaction domain containing 2)
- PLEKHA5 (pleckstrin homology domain containing A5)
- NAV2 (neuron navigator 2)
- B2M (beta-2-microglobulin)
- HMGA2 (high mobility group AT-hook 2)
- ANXA1 (annexin A1)
- MBOAT2 (membrane bound glycerophospholipid O-acyltransferase 2)
- ANXA2 (annexin A2)
- PTMA (prothymosin alpha)
- HERC4 (HECT and RLD domain containing E3 ubiquitin protein ligase 4)
- HNRNPA2B1 (heterogeneous nuclear ribonucleoprotein A2/B1)
- ARHGAP5 (Rho GTPase activating protein 5)
- ARHGEF3 (Rho guanine nucleotide exchange factor 3)
- F3 (coagulation factor III, tissue factor)
- KLF5 (KLF transcription factor 5)
- STAT1 (signal transducer and activator of transcription 1)
- EIF2AK2 (eukaryotic translation initiation factor 2 alpha kinase 2)
- SH3KBP1 (SH3 domain containing kinase binding protein 1)
- THSD4 (thrombospondin type 1 domain containing 4)
- RPL37A (ribosomal protein L37a)
- PPP1R15A (protein phosphatase 1 regulatory subunit 15A)
- LRRFIP1 (LRR binding FLII interacting protein 1)
- PLOD2 (procollagen-lysine,2-oxoglutarate 5-dioxygenase 2)
- PTK2 (protein tyrosine kinase 2)
- INTS6 (integrator complex subunit 6)
- RAB11FIP1 (RAB11 family interacting protein 1)
- PATJ (PATJ crumbs cell polarity complex component)
- AKAP13 (A-kinase anchoring protein 13)
- RIGI (RNA sensor RIG-I)
- GULP1 (GULP PTB domain containing engulfment adaptor 1)
- LPP (LIM domain containing preferred translocation partner in lipoma)
- PTPRK (protein tyrosine phosphatase receptor type K)
- RPL37 (ribosomal protein L37)
- ATP1B1 (ATPase Na+/K+ transporting subunit beta 1)
- RPS17 (ribosomal protein S17)
- DDX60 (DExD/H-box helicase 60)
- IFI27 (interferon alpha inducible protein 27)
- BACE2 (beta-secretase 2)
- HNRNPU (heterogeneous nuclear ribonucleoprotein U)
- NPM1 (nucleophosmin 1)
- CAPN2 (calpain 2)
- MUC16 (mucin 16, cell surface associated)
- KRT18 (keratin 18)
- ZC3HAV1 (zinc finger CCCH-type containing, antiviral 1)
- UBE2E2 (ubiquitin conjugating enzyme E2 E2)
- DAPK1 (death associated protein kinase 1)

Decreased expression (100):
GAPDH, GPRC5A, FAM3C, TGM2, TSC22D2, PCLO, NDRG1, PABPC1, IL1RAP, TOP2A, EPS8, PLAT, SMC4, PHLDB2, WWC1, HIF1A, UGCG, LOC112694756, ATP5F1B, PPDPF, FOSL1, MUC4, TRA2B, FXR1, LY6E,
KRT17, ARHGAP29, EGR1, SMURF2, HMGB2, BCL2L1, TAF1D, PDIA3, CMTM7, NEDD4L, LATS2, USP3, ADAM9, ZFAND3, TNFRSF21, RNF19A, ECT2, C3, BSG, CCNI, PHIP, PPP4R2, DUSP5, BHLHE40, HSPA5,
RIOK3, NDFIP1, DHX36, ANXA11, PARD6B, B4GALT5, SPINT2, VAPA, DIAPH3, THBS1, BRD4, MIS18BP1, PCBP2, ATP11B, PRRG1, ADM, OSMR, MAP3K2, ACTN4, UBE2H, UBE2B, MT1X, NAMPT, PDCD10, FAR1,
TFG, AKAP9, CAPZA1, PSME4, RB1CC1, SHROOM3, PICALM, STRN3, RHPN2, AXL, PHC3, DDAH1, NUP54, KIF2C, ADAM17, CDH15, ARRDC3, HACD2, SMAD5, UPP1, ATP13A3, DEPP1, PLS3, RBMS2, HP1BP3
